Organism: Homo sapiens
Source: Harmonizome dataset Carcinogenome Chemical Perturbation Carcinogenicity Signatures
Set type: small molecule perturbation
Association: gene-small molecule perturbation associations by differential expression of gene following small molecule perturbation
Measurement: gene expression by L1000 assay

Increased expression (38):
CHN1, TIAM1, CIAO3, ST3GAL5, HERC6, ADRB2, P4HTM, RRAGA, ABHD6, SNAP25, GPER1, PMM2, CEBPD, CYCS, PRR15L, JADE2, PAF1, EZH2, GPATCH8, TRIM13, TLE5, SHISAL1, SFTPB, GNA15, GATA2,
PARP4, TNIP1, CCDC85B, NUCB2, ARID4B, SV2B, INA, SLC17A7, SNCB, SUPV3L1, AXIN1, YTHDF1, EPHA3

Decreased expression (27):
- LDHD (lactate dehydrogenase D)
- CDC20 (cell division cycle 20)
- DHRS7 (dehydrogenase/reductase 7)
- SLC35F2 (solute carrier family 35 member F2)
- IARS2 (isoleucyl-tRNA synthetase 2, mitochondrial)
- FASTKD5 (FASTK mitochondrial RNA regulator 5)
- CCNB2 (cyclin B2)
- SPAG4 (sperm associated antigen 4)
- ANKRD10 (ankyrin repeat domain 10)
- CLTB (clathrin light chain B)
- LRPAP1 (LDL receptor related protein associated protein 1)
- ICAM3 (intercellular adhesion molecule 3)
- CLIC4 (CLIC family member 4)
- ZMIZ1 (zinc finger MIZ-type containing 1)
- ACAA1 (acetyl-CoA acyltransferase 1)
- ETS1 (ETS proto-oncogene 1, transcription factor)
- CDK6 (cyclin dependent kinase 6)
- HSPA8 (heat shock protein family A (Hsp70) member 8)
- IGF2BP2 (insulin like growth factor 2 mRNA binding protein 2)
- CIAPIN1 (cytokine induced apoptosis inhibitor 1)
- PROS1 (protein S)
- MAP4K4 (mitogen-activated protein kinase kinase kinase kinase 4)
- DNAJB6 (DnaJ heat shock protein family (Hsp40) member B6)
- PRPF4 (pre-mRNA splicing tri-snRNP complex factor PRPF4)
- CILP (cartilage intermediate layer protein)
- JPT1 (Jupiter microtubule associated homolog 1)
- TSKU (tsukushi, small leucine rich proteoglycan)

Gene set: CRCGN008_HEPG2_24H:J21
monoethylhexylphthalate 10.0 um perturbation at 24 h in HEPG2 (Carcinogenome)
